Pedigrees immunological flow cytometric enu, PMC4038135 (Table1)
Homo sapiens, Enrichr library Table Mining of CRISPR Studies

Study: PMC4038135
Set type: hits from tables of published CRISPR screens

Genes (27):
ATP11C, CARD11, CARMIL2, CD83, CORO1A, FNIP1, GFI1, GON4L, HNRNPLL, IKZF1, IL7, ITGB2, ITPKB, LIG4, LYN, MYB, NCAPH2, NCKAP1L, NFKB2, PTPRC, SPPL2A, TAP1, TAP2, TBX21, ZAP70,
ZBTB1, ZBTB7B
